Organism: Homo sapiens
Source: Enrichr library LINCS L1000 Chem Pert
Set type: genes differentially expressed after treatment with a drug or compound
Resource: https://clue.io/

Up-regulated or higher (55):
HNRNPR, ALMS1, CLN5, STK10, LOX, CFLAR, ADCYAP1, CFH, ZNF646, FRS2, DLGAP4, CDC14B, IGSF3, AP1S1, PROS1, NCAPD2, MARS1, ADCY9, DTL, PMAIP1, SLC25A46, BNC2, ITGAE, ABI2, CRB1,
APEH, BMP8A, DNAJA2, CHCHD7, APMAP, PRDM10, CLASP2, BAZ2A, ENPP1, WIPF2, ELP4, EI24, ITGA8, TBC1D1, POLD4, HLA-DRA, SMC1A, ERGIC3, ATXN7L1, MIF, ST3GAL6, OTOF, LOC100499177, TMEM230, PMPCA,
AOX1, VPS26C, CASP6, LSM14A, CEBPD

Down-regulated or lower (98):
NOLC1, PLXDC1, LSR, USP7, ACSBG1, CD47, DEGS1, ANXA5, COL5A1, COL4A6, SSTR3, ATP2A3, CDKL5, DAXX, PDE4DIP, SIKE1, CLDN9, SLC22A1, DSCC1, ZC2HC1C, SLC3A2, APAF1, BCLAF1, CDKN2D, TIMM17B,
ALAD, RPN1, CADM4, LAGE3, ACTB, PLXNA1, SLC29A1, HAMP, PRUNE1, AP1M2, CES3, PTGDR2, GUCY1A2, H3C11, SLC30A10, DCAKD, BDH2, IDH2, EID1, GTF2A1, GAS7, ASPH, NALF2, NENF, HROB,
BCL6, PLSCR2, FOLH1, CDV3, HMGCR, AKT1, PLSCR4, PTPRC, CDC16, GPX7, ADAMTS7, ATP5MJ, ACOT13, OXCT1, DUSP3, ATP8B4, IFI44L, GK, ASB1, PSME2, BCAT1, CDH18, BACH1, GPR65, CYP2D6,
NR4A2, COA1, CNIH1, H2BC5, ATP6V1D, GNAS, TFDP1, GABRG2, GGTLC2, FXYD3, STAT5B, DDX19A, PKLR, ZMIZ1, CD86, CALU, SPPL2B, MVB12B, GFI1B, ARHGDIB, SH3BP5, RPL18, AMH

Set: CPC004 HCC515 24H-BRD-A75409952 (wortmannin)-10.0
